Silenced gene: HDGF
Species: Homo sapiens
Database: CM4AI KOLF21J CRISPRi Gene Perturbation Atlas, Harmonizome

Up-regulated genes (255):
ZPBP, CHI3L2, VXN, GPR33, SGMS2, ZNF534, ACKR3, CLEC12A, PSORS1C1, CCDC12, PLVAP, FGF23, CELA3B, SCUBE2, RASGRF1, CELA2A, TRMT10A, SUGT1, SERPINA11, ENPP6, ACADL, TDRD10, LRCOL1, HTR3E, CHML,
GZMA, TTC22, TFAP2A, PCDHB13, VCX, CRB1, SPX, TMEM230, DAB2IP, CYP26C1, IP6K3, ZBTB33, IGFBP7, HRH1, MGARP, DAND5, OR52P1, BDKRB2, ACYP1, NRIP2, ITGB7, SERINC4, SMCO4, ZNF648, UVRAG,
VIT, ZNF428, OR2A25, F11, RUSC2, RALGAPA2, H2BC18, FATE1, ITGAX, SLA, NWD1, ICAM4, ABCA4, MOBP, KCNN4, BMP5, GRIFIN, PRDM6, TESPA1, PRR35, SLC35D3, GNG5B, QRFP, PDAP1, ZBED1,
HNF1B, HEPHL1, SPACA7, TMIGD2, IL12RB1, RS1, DIRAS3, CA6, SFMBT1, OPCML, LRRC4C, EPGN, LOC728743, GOLGA6C, GZMM, NRGN, THRSP, ESD, C1GALT1C1L, PRSS21, HHEX, HTR3C, RARS1, GRIA3, PRR18,
PLA2G2C, ZNF292, NT5DC4, NADK, H2BW2, GCNT2, UCHL5, KCNK4, IGFL4, TBC1D28, NAA15, TEX29, PRDM7, IRF8, GPR21, GRM6, B3GALT2, IL31RA, SPTBN4, ANGPTL7, RGS22, PRDM4, PNMA5, AK5, DCST1,
TRARG1, CYP4B1, GNLY, MCHR1, TECTB, KLF13, ANKRD50, OR8B8, MYBPHL, NPY2R, LY6G6C, PNPLA1, LGALS2, RAB19, TBC1D10C, TMC3, ERAP2, ITGBL1, TXNL4B, TRPV2, CCDC70, IGSF23, ADAMTS9, KLB, TRAF3IP3,
TMEM217, RSPO1, IRS2, BMP7, RBM24, CTTN, MIP, RASSF2, FAM151A, SMIM45, PRRT1B, SOX1, EDIL3, SPATS1, SAC3D1, FCN3, EFCC1, ATP10B, ANKRD28, LTF, TCN1, GIPC3, PPY, MOS, IZUMO3,
CCDC80, DSG1, ASIC4, FOSB, TMCO4, CIMAP1B, NOTCH2NLB, OR56A3, GYPE, RGS21, REC8, ADGRB3, CFHR3, GCKR, SLC25A45, SLCO5A1, AADACL4, MR1, ANAPC15, AHSG, CNGB3, PCDHA7, DUSP12, CALHM4, CCL27,
SH2D6, ULBP3, HGD, CAPNS1, FGF7, ANKRD53, CLEC2B, TRHR, MAB21L3, WDR36, CRACR2B, LGALS14, CTSS, NR1I3, TMEM71, DNAAF1, H2AC15, UBXN2A, SGPP1, ATOH1, LRRC10B, MTCL3, P2RY13, AMIGO3, KLF4,
LRRC55, TEX48, SLC39A5, ITGB2, SLC2A5, TNKS, UPK1B, CHD1, MTNR1B, PALB2, FXYD2, TRIM36, KCTD2, SMYD3, ZFYVE27, DNAAF19, TBC1D19, CREG2, LGSN, BHLHA9, PYHIN1, GPR132, SLC2A9, PRSS55, GJA4,
WFDC8, RAP1GAP2, TMEM229A, BPI, CYP3A43
